Gene set: LJP006 A375 24H-dasatinib-10
Species: Homo sapiens
Database: Enrichr library LINCS L1000 Chem Pert
Set type: genes differentially expressed after treatment with a drug or compound
Resource: https://clue.io/

Up-regulated or higher (141):
ABAT ABLIM1 ACKR3 ADCY9 AGT ALDH3A2 ARMCX2 ASAH1 ASCL1 ASNS ASS1 ATF3 BCL6 BLVRB BST2 BTG1 BTG2 BTN3A3 C14orf132 C1QB C1R C1RL C1S C3 CAPN3
CARS1 CBLB CBS CDKN1A CEBPD CFB CFD CHAC1 COL9A2 COQ9 CRYAB CTSA CTSD DDB2 DDIT3 DNAJB2 EFNA1 EPHX1 FAM107A FCGBP FDXR FTH1 GABARAPL1 GM2A GPNMB
GSN H2AC6 H2BC5 HERPUD1 HLA-DMA HMOX1 HSPB8 IDH1 IFITM1 ISG20 KAZN KIZ KLHL24 LAMP2 LGALS3BP LRRC8D LXN MAF MAGEA3 MAGED2 METRN MINDY1 MTSS1 MUC1 MVP
NARS1 NEAT1 NEU1 NFIL3 NFKBIA NR4A2 NR4A3 NRCAM NUPR1 ORAI3 OSBPL9 PAM PBXIP1 PCK2 PHGDH PIK3C2B PIR PLAAT3 PLAAT4 PLEKHB1 PPFIBP2 PPIC PROM1 PROS1 PRUNE2
PYCARD PYCR1 QPRT RABAC1 RCN1 RHOQ RHOV RPS27L RSRP1 SCNN1A SCPEP1 SCRG1 SELENBP1 SIDT2 SLC2A3 SLC67A1 SLC7A7 SNHG32 SOD2 SOX4 SPATA20 SPG11 SPON2 SPP1 SQSTM1
STC2 SULT1A1 TENT5A TMT1A TNFAIP3 TNFRSF10B TPD52L1 TPP1 TRIB3 TRIM22 VAT1 VPS13C WARS1 WIPI1 XBP1 ZMAT3

Down-regulated or lower (191):
ADAM19, ALDH1A3, AMIGO2, ANO1, ANP32E, ANXA3, ARHGDIB, ASF1B, ASPM, ATAD2, AURKA, AURKB, BIRC5, BRCA1, BUB1, BUB1B, CBFB, CCN1, CCNA2, CCND1, CCNE2, CCNF, CDC25A, CDC45, CDC6,
CDCA3, CDCA4, CDCA8, CDK1, CDK2, CDKN3, CEMIP2, CENPA, CENPF, CENPU, CEP55, CKS1B, COL4A2, COL6A2, CYP1B1, DBF4, DCBLD2, DCK, DEPDC1, DKK1, DLGAP5, DNAJC9, DONSON, DSCC1, DSP,
DTL, DUSP6, ECT2, EIF1AX, ELK3, EMP1, ENC1, EPHA2, ERCC6L, EXO1, EXOSC9, EZH2, F2R, F2RL1, FANCI, FASN, FBXO5, FEN1, FOSL1, FOXM1, FZD7, GATA3, GGH, GINS1, GINS2,
GMNN, GPRC5A, GTSE1, HELLS, HES1, HJURP, HMGA1, HMGA2, HMGB1, HMGB2, HPCAL1, HSP90AA1, HSPA14, IER3, IGFBP3, INHBA, ITGA6, ITGB6, KIF11, KIF14, KIF15, KIF18B, KIF20A, KIF23, KIF4A,
KRT18, LIG1, LMNB1, LMNB2, MAD2L1, MCM10, MCM2, MCM4, MCM5, MCM6, MCM7, MICAL2, MKI67, MMP1, MSH2, MYBL1, MYBL2, NCAPG, NCAPG2, NDC80, NEIL3, NEK2, NELL2, NET1, NRGN,
NT5E, NUSAP1, ORC6, PAICS, PBK, PCLAF, PEA15, PHLDA1, PHLDA2, PHTF2, PLAT, PLAU, PLK4, POLE2, PPAT, PRC1, PRIM1, RACGAP1, RAD51, RAD51AP1, RAD54B, RANBP1, RFC3, RFC5, RFWD3,
RMI1, RRM2, S100A7, S100A9, SEPHS1, SHCBP1, SKP2, SLC16A3, SLC20A1, SMC2, SMC4, SNRPB, SPC25, SPRY4, SPTAN1, SRSF7, STMN1, STX1A, SUV39H1, TACC3, TACSTD2, TEX30, TGFBR2, THBS1, TK1,
TLR4, TM4SF1, TMPO, TMSB15A, TNFRSF21, TOP2A, TPX2, TRIP13, TSPAN5, TTK, UBE2C, UBE2S, VRK1, WDHD1, YKT6, ZWINT
